Set: Lead(IV) Acetate-600 mg/kg in Saline-Rat-Kidney-5d
Species: Rattus norvegicus
Database: Enrichr library DrugMatrix
Set type: genes differentially expressed in rat or human cells and tissues after a compound
Resource: https://ntp.niehs.nih.gov/drugmatrix/

Up-regulated or higher (309):
Gstm1 Gsta3 Pdcd6 Cltc G6pd Phlda3 Ccl2 Txn1 Id3 Lcp1 Rbm3 Gpnmb Ugt2b7 Defb1 Ybx3 Krcc1 Ranbp9 Tmem176a Npm1 Nipsnap3a C1qa Mdh2 Psme1 Rps20 Cct2 Uqcrh
Sap18 Rpl10a Nap1l1 Hopx Slc34a2 Arl6ip5 Acsl4 Nifk Ccl5 Polr2g Havcr1 Ldhal1 Churc1 Erap1 Clta Anxa1 Eef1g RT1-Da Akap4 Sec11a Nptn LOC100910973 RT1-DMb RGD1563521 Cxcl11
Rhoc Hmgb1 Glyatl2 G3bp2 Cox7b Ddit4l Rps3a Psme2 Pabir1 Kcna2 Itgb1 Luc7l2 Npc2 Tmem252 Clu Rsad2 Ran Hypk Ndufb11 Cd74 Atp5mf Oasl Eif2s2 Snrpb Ppa1
Rab5if Psmb4 Pcbp1 Shisa5 C1qbp Brk1 Pdcd2 Lgals3 Ibsp Tagln2 Pon2 Selenof Hspe1 Mrps7 Aif1 Rbis Rpl39 Tpt1 Prkci Ewsr1 Rpl6 Eif4a1 Tes Prelid1 Ubl3
Tagln Tceal9 Adss2 Pnrc2 Adamts1 Rps5 Flna G0s2 Gsr Rps19 Acaa2 Vmp1 Umod Apoa1 Cxcl10 Rps7-ps20 Gabarap Cd44 Lrrc42 Nid2 Zfp36l2 Hif1a Anxa5 Ybx1 Pdcd6ip
Son Sert1 Ppp1ca Irak2 Col4a5 Dcn Anxa2 Ube2e2 Dstn Selenow Atp1b1 Rpl13a Chpt1 HIAT1 Snrpel1 Tmem208 Rpl10 Hprt1 Tmem205 Atp6v1f S100a4 Nme2 Cldnd1 Wls Lamb1
Taldo1 RGD1561181 Acaa1b Spcs3 Uba3 Zfp638 Gstp1 Irf7 Ephx1 Lyplal1 Smad5 Phb2 Tspan3 Psma5 Pfdn5 Btf3l4 Snx5 Capg S100a10 Tpm4 Akr1b15 Ppp1r36 Nop10 Srxn1 Sorbs1
Nqo1 Ninj1 Ciao2b Rps10 Septin4 Snx2 Clec4a3 Tsc22d1 Rbbp7 Mgp Cdc50a Cntf Ankrd13c Gdf15 Itm2c Gpx2 Dnaja2 Tubb4b Psma2 Rpl35a Calm2 Tuba1b Vim Id2 Ndufs2
Rarres2 Septin2 Dusp7 Tomm20 Rpsa Cdk1 Hcfc1r1 Mrpl53 Tacr1 Kdelr2 Pcolce Atp6v0b Lamtor2 Vps29 Selenoh Ptgr1 Ugp2 Swi5 Memo1 Pnp Myh9 Ube2b Tyrobp Tnfrsf12a Rpl23
Btf3 Prdx2 Glrx3 Ccl6 Cd53 Gnpnat1 Sdhd Rfk Fkbp1a Atp5mc1 Tmed2 Ppp1cb Timm10 Ndufs6 Popdc2 C1qc Ctsh Cfl1 Sub1 Psma6 Cstb C1h11orf58 Nfe2l2 Auh Ythdf3
Hspa8 Gpc4 Amfr Slc30a9 Hnrnpk Dennd5a S100a16 Dync1i2 Cib1 Tceal8 Sft2d1 Ywhae Farsb Rps11 Tgoln2 Gbe1 Rpl32 C1qb Mgmt Atp5f1c Cltrn Lgals1 Rnaset2 Tmed7 Ndfip1
Txnip Acta2 Ldha Polr1h Fat1 Sctr Kti12 C5h1orf210 Mat2b Emc3 Sult1c2a Spp1 Psmb10 Mrps28 Sdcbp Rps8 Uba2 Lyz2 Rpl29 Lcn2 Gdi2 Ifngr1 Prdx1 Rps17 Fbxo22
Rab11a Rps6 Zfand6 UGT1A6 Arf4 Pts Ltbp4 Ssr2

Down-regulated or lower (291):
Aadat, Abhd14a, Abhd14b, Abhd17c, Acadl, Acadm, Acadvl, Acox1, Acsm2, Acss2, Acy1, Acyp1, Adora3, Ahcy, Ak3, Akr1a1, Akr7a3, Alad, Alas2, Anapc5, Anpep, Ap2m1, Apcs, Arid2, Arl2bp,
Aspg, Atp5f1a, Atp5mc2, Atp5mc3, Atp5po, Atp6ap2, Atrnl1, Bckdhb, Bckdk, Bend5, Bex3, Bkgd, Bnip3l, Bri3, C13h1orf115, C18h18orf32, Calb1, Camk2n1, Canx, Ccdc47, Cdhr5, Cdo1, Cela1, Ces1c, Chd1l,
Cisd1, Cisd3, Cndp1, Coa5, Comt, Copb2, Coprs, Cops6, Copz1, Cox19, Cox5a, Cpq, Crym, Cryz, Csad, Ctdsp1, Cth, Cx3cl1, Cxcl12, Cxxc5, Cyb5a, Cycs, Cyp2e1, Cyp4a8, Dao,
Dcxr, Ddc, Degs1, Dhtkd1, Dio1, Dmgdh, Dpp4, Dpp7, Dpys, Dusp3, Echs1, Eci3, Eef2, Egf, Eif4g2, Enpep, Entpd4, Ephx2, Espn, Etnk1, Fahd1, Fahd2a, Fbh1, Fbp1, Fbxw5,
Fmo1, Fmo3, Fn3k, Fxyd2, G6pc1, Galnt11, Gamt, Gatm, Gc, Gclc, Gclm, Ggh, Gipc1, Glb1, Gng13, Gpx3, Grhpr, Grpel1, Gss, Gsta2, Gstt3, Gucy1b2, H1f0, Haao, Hacl1,
Hadh, Hao2, Hbs1l, Herpud1, HIST1H4B, Hmga2, Hmgn1, Hnmt, Hrg, Hspa5, Iah1, Idh3g, Igfbp5, Igsf11, Inhbe, Inmt, Ip6k1, Kat2b, Kgd4, Khk, Kiaa1191, Kifc1, Klc1, Kmo, Lactb2,
Lamp1, Larp4b, Ldhb, Ldhd, Lhpp, Lmbrd1, LOC103690178, LOC302085, Lrp2, Lrpap1, Macrod1, Man2c1, Manbal, Mbd3, Mccc1, Mdh1, Med1, Mesd, Mgst1, Micos10, Mif, Mims1, Mmp2, Mpc1, Mpnd,
Mpp1, Mpst, Mrfap1, Mrpl16, Mrpl28, Mrps25, Msrb1, Mtarc2, Nat8f3, Ndufa10l1, Ndufa5, Ndufaf8, Ndufb10, Ndufb5, Ndufb7, Ndufs7, Nfib, Nherf1, Nit1, Nnt, Nudt16l1, Odc1, Oplah, Osgin1, Pacsin2,
Pah, Palm2akap2, Pbld1, Pck1, Pecr, Pgam1, Pgap6, Pgk1, Pkig, Pklr, Plau, Plpp3, Ppp1r1a, Prlr, Proc, Prodh2, Prph, Prss8, Psat1, Psma1, Psph, PTHR1, Pttg1ip, Puf60, Pxmp4,
Pyroxd2, Rab17, Rab29, Rab6a, Rack1, Rbm8a, Rbpms2, Ren, RGD1564906, Rhcg, Rnf10, Rnpep, Rtl8a, S100a1, Samm50, Scn4a, Sdc2, Sdhb, Selenop, Slc17a5, Slc19a1, Slc22a1, Slc22a12, Slc22a18, Slc22a2,
Slc25a10, Slc25a3, Slc25a30, Slc27a2, Slc29a3, Slc2a5, Slc38a3, Slc39a8, Slc3a1, Slc4a4, Slc6a18, Slc7a12, Slco1a1, Slco1a8, Smagp, Smpd1, Snx3, Sod1, Sparc, Spp2, Sptbn1, Suclg1, Dst, Sypl1, Tatdn2,
Tcea3, Tff3, Thnsl2, Tle5, Tmem256, Tmlhe, Tollip, Tpcn1, Tprg1l, Trappc1, Tst, Upb1, Wbp2, Wdfy1, Xpo7, Xylb
